# Trait Locus Snps Underlying GSE139377 1

Organism: Homo sapiens
Source: Enrichr library RNAseq Automatic GEO Signatures Human
Set type: genes differentially expressed between conditions of a GEO RNA-seq study

Up-regulated or higher (250):
MRM2, ZNF248, NOVA2, ZNF788P, FZD4, PRUNE1, PRICKLE1, IFT38, CARD10, SAXO6, MAP3K4, ZBTB18, GPRASP3, TET1, RTL10, GPAM, TCEANC2, ZMYM3, TMEM121, ZFP14, ZNF608, USP21, PDCD7, PTCD2, TOR3A,
NFIA, ZNF311, ZNF252P, SUOX, RNF135, PARP16, PIP4K2B, UBL4A, PAQR7, RNASEL, ALKBH4, IER5L, CALHM5, PAIP2B, NRROS, LRRC74BNL, RIN1, AMZ2P1, HMG20A, PMS2, CAPRIN2, PYGO2, PANK1, ZKSCAN4, UBTF,
THYN1, ZFP62, THEM6, FAN1, XKR8, ZBTB14, PTGR3, ZNF18, CLEC14A, RNF166, PHETA1, ARMC7, ARHGEF9, NYNRIN, KRABD3, SHE, KAT14, GCNT1, TMEM223, SNX18, PRMT9, BIVM, MAGEH1, SLC26A6, SH2D3C,
DOK4, KBTBD7, TMEM102, TYSND1, RANBP6, IFT70A, LRATD2, OBSCN, BOLA1, TMEM37, THAP11, MKS1, PRR12, PLPP6, RGS14, PLEKHA6, CALHM2, FBXL4, PARN, WDR91, USP51, ZBTB25, TFAP4, ABHD15, CCDC9B,
MLYCD, IMP3, CYB5D1, PALMD, ZNF30, MLH3, STPG1, CYP2U1, ZNF862, ZBTB4, BLCAP, SNPH, IQSEC2, MTSS2, MBLAC2, MLLT1, ZNF816, CSTF1, BRF1, ZNF780A, NFS1, KCNC4, IQCE, TTC8, INPP5D,
USP30, CASP2, THAP8, PPP1R9B, TMC7, RTKN, TMEM254, MMACHC, PEX11A, ABCB9, SNX21, UAP1L1, NYAP1, IFT70B, RITA1, OSGEPL1, ZNF287, PXMP4, RDH13, ZNF174, ARV1, MAGEE1, LDLRAP1, THBD, RP5-1028K7.3,
OSBPL7, TSC22D3, RUNX1T1, CHST3, ZNF717, KIAA0513, ZHX3, AP3M2, TNS2, FAM50B, RARA, RPP25, ELK3, SPICE1, KLHDC8B, TRIM46, SOX18, DNAJB4, ZNF318, ZNF607, ZNF589, DOLK, VPS37D, VILL, NHLRC3,
FAM53B, GFOD1, NLRX1, TTI1, SETDB2, GBA2, ABHD6, MAPK14, ZNF491, UNC119, SMARCD2, SLC25A38, SALL2, AP4B1, CCDC51, TRIM45, XYLT2, STX3, NSD1, ZNF619, MPPE1, PEX11B, ZFP69, SMARCA2, PDP2,
TIGD2, LYL1, TIRAP, CYP2R1, SLC45A3, TXNIP, TBKBP1, SSR4P1, PPP1R3E, KLHL3, RNF8, IFFO1, IQCC, DHFR2, FGD1, VPS26B, C2orf68, NFATC3, EHMT2, ASB13, PPCS, PTPN18, ZNF441, VANGL1, DUSP4,
FAM217B, FAM117B, PAGR1, CCDC121, SMYD4, PDIK1L, NUDT6, ST3GAL5, THNSL1, ZSCAN26, KBTBD3, ZKSCAN3, KBTBD6, KIAA1671, VSIG10, ORAI3, PATZ1, CHST10, SRSF8, COG8, IRAK1BP1, ZFP64, NR2F6, SIRT3, PGPEP1

Down-regulated or lower (250):
ABCF1, ACKR3, AGO2, ALG2, APOL2, APOL3, ARHGAP22, ARID3B, ATF3, B4GALT1, B4GALT5, BATF3, BAZ1A, BCL2A1, BCOR, BIRC2, BIRC3, BSDC1, BTG3, C11orf96, C2CD4A, C6orf58, C6orf62, CAB39, CASP7,
CBR3, CCL2, CCL20, CCNL1, CD83, CDV3, CEBPD, CFLAR, CH507-9B2.1, CHIC2, CHMP4B, CLEC2D, CLIP2, CNKSR3, COQ10B, CSF1, CSF2, CSF3, CSRNP1, CSRNP2, CTHRC1, CTSS, CX3CL1, CXCL1, CXCL2,
CXCL3, CXCL5, CXCL6, CXCL8, CYLD, DAXX, DNAJA1, DNAJB6, DNAJB9, DRAM1, DSE, DTX3L, DUSP16, DUSP6, DUSP8, EBI3, EFNA1, EIF1, ELL2, ELOVL7, ESM1, ETS1, F3, FARP2, FOSL2,
FOXO3, FSTL3, GBP1, GCH1, GPR37L1, GPR68, HAS3, HDGF, HELZ2, HIVEP2, HLA-E, ICAM1, ICAM4, ICOSLG, IER3, IFI30, IFNGR2, IL12A, IL18R1, IL1A, IL6, IL7, IL7R, IRAK2, IRF1,
IRF2, IRGQ, ISG20, JAK2, JUNB, KDM7A, KLF3, KLF7, KMT2A, KSR1, LIF, LRIG1, LTB, MAFF, MAFG, MAP3K8, MAPK6, MAPKBP1, MBNL2, MCL1, MMP10, MSX1, MT2A, MTF1, MTMR7,
NAB1, NABP1, NCF4, NCOA7, NEURL3, NFE2L2, NFKB1, NFKB2, NFKBIA, NFKBIB, NFKBIE, NFKBIZ, NINJ1, NKX3-1, NNMT, NOCT, NOD2, NR4A3, NRIP1, NUAK2, NUB1, OGFR, OPTN, OR2I1, OSGIN2,
OTUD4, PANX1, PARP14, PDE5A, PIM2, PMAIP1, POLR3D, POU2F2, PPP1R15A, PPP3CC, PTAFR, PTGS2, PTX3, RBKS, RCAN1, RCSD1, REL, RELB, RELT, RFX5, RHOB, RIGI, RIPK2, RND1, RNF145,
RNF19B, S1PR1, SAMD4A, SAMD9L, SAV1, SBNO2, SDC4, SEC24A, SELE, SERPINB8, SHB, SLC11A2, SLC12A2, SLC12A7, SLC25A28, SLC2A6, SLC31A2, SLC39A14, SLC41A2, SLC7A2, SLFN11, SMAD3, SMURF1, SOD2, SPSB1,
SQSTM1, SSH1, STX11, SUSD6, TAB2, TAF4B, TANK, TAP1, TBC1D22B, TCIM, TICAM1, TIFA, TLCD1, TMEM106A, TMEM217, TNF, TNFAIP1, TNFAIP2, TNFAIP3, TNFAIP8, TNFRSF10B, TNFRSF18, TNFRSF4, TNFRSF9, TNFSF15,
TNIP1, TNIP3, TRAF1, TRAF3, TRIB1, TRIM21, TRIM37, TRIM56, TSLP, UBD, UBE2Z, UGCG, USP42, VCAM1, VPS37A, WDR11, WTAP, XBP1, ZBTB10, ZBTB5, ZC3H12A, ZC3H12C, ZNF697, ZNFX1, ZSWIM4

Study: GSE139377
